PRMT5 A549 Knockdown GSE80182
Homo sapiens, Enrichr library RNA-Seq Disease Gene and Drug Signatures from GEO

Study: GSE80182
Set type: genes differentially expressed between conditions of a GEO RNA-seq study
Resource: http://www.ncbi.nlm.nih.gov/geo/

Up-regulated or higher (497):
SRSF3, LDLR, EPB41L2, SLC39A14, ANXA2, FRMD4A, LBR, BCLAF1, EIF5, PDCD11, AC010970, FAF2, FLNA, RFWD3, FTH1, HMGA2, LONP2, DDX46, NPR3, ARPP19, H2AC18, HSPA8, PRP4K, CDH2, LASP1,
SDC1, HEG1, HNRNPK, CS, RAD50, EFHD2, FZD6, DNMT1, MTPN, PSMC4, PKM, LMNB1, TUBB6, MYO1B, DHFR, GARS1, NF2, SMARCA5, SEMA3C, CRKL, SFPQ, TNRC6A, TUBB, PTGES3, TMEM167A,
CCT5, TRMT6, PAICS, NUP58, IGFBP3, TP53, PPIF, CKAP2, NSUN2, JADE2, PLCG2, ANLN, ATP1B1, BOP1, MET, CYRIB, HSPD1, PVR, NPM1, SLC38A1, MYOF, DYNC1H1, PMEPA1, ELOVL2, NETO2,
COTL1, PRELID3B, PA2G4, DDX21, TRIP13, RYK, TRIM28, C12orf75, EEF1D, SETD7, BMP5, HNRNPH1, EEF1A1, PRPF8, GLO1, GNG12, GAPDH, DDX6, ENO1, LDHA, KIF11, KHSRP, NCAPD2, ARSJ, S100A10,
PLK2, MAP1B, FBL, VCL, CD44, ENAH, COL3A1, AHNAK, PCBP1, CDV3, NRSN1, TOP2A, RBMX, PPP1CC, DBN1, AKR1B10, MARCKS, H2BC21, CALU, UBAP2L, API5, PPEF2, JPT1, LPCAT1, CTPS1,
HMGN1, APLP2, PTPRF, RGS2, KDM1A, EEA1, SRSF2, EIF3C, KIF14, HMGB1, SUPT16H, HNRNPUL2, WNK1, ANKRD1, NME2, NRP1, NFKB2, CHD3, LTBP4, SRGAP2C, MATR3, XRCC5, RIMBP3C, PRNP, TRIO,
CEBPG, CLIC1, PSAT1, MARS1, TXNDC12, CCN1, ALYREF, TAGLN2, PLS3, THAP12, MTHFD1, PTK2, TIMP2, ASNS, CELF1, NSD2, TPM3, PLAU, PLK1, CPNE1, SLC7A11, COL18A1, SYNCRIP, DDX18, STC2,
RHOBTB3, SOD2, HJURP, CEMIP2, HNRNPD, OAT, CLTC, MTSS2, TUBB3, USP39, MT-CO3, MCM4, PFN1, DDX50, CSRP1, THRAP3, CNN3, MTMR1, OGFRL1, TPM4, UBE2S, CAPN2, SRP9, RACGAP1, MYBL1,
ATP5MC1, COL4A2, ACTB, TOPBP1, RCC2, VIM, RO60, DDAH1, AHCTF1, AXL, TMEM123, MARK2, SLC2A1, RASSF2, SRSF1, KRT80, PAK2, MYH9, CBX5, SERPINH1, ZNF207, LARS1, FERMT2, KPNA3, YWHAZ,
UPK1B, SACS, SNRNP200, COL12A1, GDI2, HNRNPA2B1, NUCKS1, IVNS1ABP, PRKDC, CDK4, FOSL2, SET, STMN1, BIRC5, TPM1, RACK1, CHD9, HMGB3, BMAL2, CD99L2, YWHAB, TNFRSF1A, HNRNPUL1, IMPDH2, EPAS1,
H2BC18, HDGF, ETS2, TBL1XR1, KTN1, CACNA1H, CELSR1, WDR43, CAND1, ANP32E, GSPT1, CLDN1, FUS, ZFHX3, CORO1C, RBM39, IARS1, CA12, ACTG1, RPS20, CBFB, PMP22, FSCN1, TMTC3, ZFP36L1,
CCN2, IPO5, CAVIN1, ZC3H4, EIF2S3, TMED5, EIF3B, HNRNPM, RAB11FIP1, ANKRD30BL, EIF4G2, FOXP1, ZNF146, PKNOX2, NOLC1, BAZ1A, ANP32B, PLEC, DKC1, MORC4, TSPAN14, ITGA3, EPHA2, HSP90B1, HNRNPDL,
CKAP5, CDC42EP3, KIF20A, NUCLEOLIN, SCRIB, CAV2, U2AF2, ARID1A, NCOR2, PRMT1, FOXK2, GLS, ARPC1A, LOXL2, RAP1B, AC011043, LMNB2, MLPH, MCL1, SUB1, IGF2BP1, TAF1D, PRPF3, FKBP10, GINS1,
SLC39A6, TCF3, MAPK6, PAFAH1B1, CSNK1A1, XPOT, NUFIP2, NFIB, SMC4, PEBP1, CAPRIN1, HMGB2, SRSF6, LAMC1, IFFO2, AP2B1, GALNT10, IL6ST, RBMS2, ACTN1, UTP4, PPP1R14B, WWC1, PPA1, PRELID1,
TGFB2, SYNE1, AFAP1, KIF5B, SF3B3, ILF2, PPM1G, CD24, PRKCA, SMAD3, LGALS1, EPHB2, ARF6, UHRF1, PHGDH, MTRNR2L12, PCNX4, MTCL2, MAK16, CYFIP2, EEF1B2, EGFR, PARP1, HAVCR1, ASAP1,
DESI2, HAPSTR1, ITPK1, WSB2, CKB, KPNA2, ARHGAP11A, NCAPD3, RAI14, CUL3, ADGRG6, COL4A1, MIB1, RBM8A, ARL6IP1, TFAM, WWTR1, EPRS1, HNRNPAB, CPLX2, H1-0, PSIP1, PTMS, AKR1B1, KARS1,
HSPA5, MT-CO1, CAV1, LSM12, CEP170, NONO, UBTF, ANP32A, PLOD2, COL7A1, KDELR2, DARS2, EVPL, COL6A1, HNRNPU, YBX3, CDC27, JAG1, DHX9, SH3RF1, CALM3, MLEC, HNRNPF, PXN, FGFR1,
RAN, HAS3, DCBLD2, TRAP1, CCT6A, NUDT21, CFAP97, TMEM132A, NRG1, ANXA3, BZW1, EEF1A2, PPP1R9B, RNF213, CALM1, ZFR, TNS3, PM20D2, PTMA, G6PD, PFN2, ABR, PFKP, UBASH3B, H4C14,
SRGAP2B, EIF5A, TXNDC5, POLR2A, FLNB, TPX2, ADAM9, DEK, KIRREL1, CBX1, TJP1, KIFC3, KLF6, BCAT1, RPRD1A, RUVBL2, RSL24D1, SPDL1, HNRNPC, PKP4, AJUBA, CENPF, PTPN14, SF3B1, ACIN1,
CDC20, TARS1, AKT3, ATL3, FBXO28, TGFB1, PHB2, HNRNPA3, ILF3, POLE, ZNF217, MKI67, SLC26A2, ARL5A, MAP4, COL5A1, PGAM5, LAMB1, MYBBP1A, CYFIP1, NOP56, HMGA1

Down-regulated or lower (497):
RBM20, ECH1, UNC5D, FADS2, EIF3L, HKDC1, KDM5B, ARHGDIA, MORF4L2, SOAT1, TENT5A, TMEM33, TSC22D2, CPEB4, AMOTL1, PCYOX1, ABLIM1, CCDC34, FNDC3A, SELENOI, PRSS23, LMO7, PGK1, BCL9L, AHNAK2,
VDAC1, NTS, RPS8, MT-CYB, AP000769, PDXK, HSP90AB1, RPL13A, EIF4EBP2, P4HB, GNG11, ITGA5, KPNA6, H3-3A, GBE1, RPS12, INSIG1, SDCBP, MAP2, BAZ2A, UQCRC2, NSDHL, LRP11, PSAP, DSG2,
MRPL24, CPD, IGFBP4, PAQR5, NCOA3, ZFAND5, ARHGAP12, RBM47, MAGED1, KDM5C, CRIM1, HPD, SSR1, TUBA1B, RPL15, S100P, BRCA1, FAT1, CDKN1B, RPS17, CNIH1, GTF2IP4, LIMCH1, LYN, BASP1,
FLII, ANXA10, GABARAPL1, FRK, RPL18, ETFA, ABCC3, GSR, RPS3A, IRS2, RPS14, USP9X, AKAP13, PSMA6, ID1, ANXA4, NQO1, CDR1, EEF1G, SRPRA, CYCS, ALAS1, ARID3A, FUCA2, PPP6R3,
HADHA, GABRB3, COPA, SPP1, PRDX6, TP53BP1, VPS37A, ERRFI1, NOMO1, ELF3, PREPL, CD55, HIF1A, RPL6, PDK4, CRYZ, MAFK, DKK1, SFT2D2, CUX1, SLC4A7, RPS2, OSGIN2, RPL23, ALCAM,
LCLAT1, RPL7, HSPA1A, MGST1, SGMS1, PDE4D, PDZD8, KIF21A, ACTN4, SURF4, TMEM106B, GRAMD1B, ASB4, TGOLN2, MGLL, MYL6, MT-ND5, DHCR24, SCD, JPT2, MID1, TDP2, RPL39, IDH1, C11orf58,
PPP3CA, SEC11A, PLEKHH2, CES1, SQSTM1, AHR, SKP1, EPB41L1, HMGCS1, SHC1, PDLIM5, TALDO1, RPL12, HSPA1B, ADAM10, MAP3K9, PERP, PLEKHB2, FDFT1, YWHAG, CCT7, EBP, RPL17, RPS7, MYO1C,
FASN, TUBB4B, AKAP12, KRT10, CCT4, RPL38, TLE5, RAB5IF, NAMPT, AKR1C1, FGL1, DDIT4, CP, MTUS1, NR4A1, CPS1, PGRMC1, GCLM, CANX, TMPO, SLC25A3, CNTN1, C3, RPL32, VCP,
SNX17, PHACTR2, CAT, MVD, PLLP, DUSP16, BROX, RPL26, EIF3A, LTAP1, PBX1, FTL, MYO10, PDS5B, AFF1, EHBP1, GLP2R, RPS27, IER3, GPRC5A, MISP, HYOU1, ZDHHC20, SLC38A2, TM4SF1,
ACSL4, TAF15, PRMT5, PCSK9, ABHD4, UHMK1, MGST3, UBC, ANKRD52, AFF4, ITPRID2, PFKFB3, STIP1, RPL19, GNAI1, FDPS, DOCK5, SEC23A, LIMD1, ASPH, FLRT3, RPL5, MYO1E, RPL21, NFATC3,
CHP1, PSME4, KRT18, PCBP2, SRXN1, PON2, RPL41, NAP1L1, EXO1, CYB5B, TFRC, RPL23A, FGB, UCHL1, ADIPOR2, SREBF2, MT-ND2, DHCR7, ETF1, KYNU, CHML, MSMO1, ANXA6, PIK3C2A, PTGS2,
MTHFD2, CCPG1, FOXC1, FADS1, TAX1BP1, WDR26, CYP51A1, AKR1C3, NTN4, TRIM16, SQLE, CDC25B, MEGF9, CEBPB, PEDS1, NR2F2, MT-ND4, SCARA3, ANKRD30A, FNDC3B, RPL29, CUL4B, HDLBP, CH507-42P11, CALM2,
RPL37A, GJA1, MAPKAPK2, AGR2, SDHC, SACK1A, RPL22, GLA, STARD4, RPL8, ZBTB41, KLF5, H1-3, HEATR5A, TMEM97, RPS15A, ITGB1, DENND5B, TNPO1, IRF2BP2, LPGAT1, RPS6, RPL3, CCND1, CD46,
RPS18, RPL35A, RPS23, SARAF, TMED10, RPL36A, IBTK, B4GALT1, SRGN, IRS1, OAS1, TMSB4X, TFPI2, RPN2, EDN1, FMN1, RPL10, SMAD2, CFL2, CTSL, EPHX1, RPL9P8, COX15, RPL13, PHLDA1,
TXNRD1, PLA2G4A, CTSD, HSD17B4, PDE3A, INTS1, PANK3, OPN3, XPO1, FURIN, EIF1, RPL37, GLIS3, CCT8, NRDC, SLC7A2, EPHA3, QPRT, RHOF, RPS24, TEAD1, XBP1, PEG10, HTATIP2, CBX6,
ITGAV, MDH1, CYP4F11, VPS54, STXBP5, RPS4X, ID3, GPRIN3, TTC17, RPSA, PIEZO1, ABCD3, ALDH1A1, TMBIM6, INSL4, SNRPB, EEF2, AGFG1, PTP4A1, LMAN1, DSTN, ITM2B, CHMP1B, TMCC1, EPDR1,
HSD17B12, RPL31, AP1G1, MT-ND6, RPS10, CTDSP2, CXXC5, LGR4, CYP24A1, SMARCA1, CALR, BLVRB, TPI1, ARHGAP21, RPL11, CUL4A, HAS2, YAP1, ACAT2, SLC2A3, HSPA4, CCNYL1, GPX2, HIPK3, COPG1,
ANXA1, IDI1, RPS3, RPL7L1, TRIM16L, PHLPP2, BRWD3, RTN4RL2, TOB1, ATL2, DLGAP4, ABCC2, PCNA, DUSP4, PRDX1, NXN, RAB27B, PGD, MT-ND1, SLC16A4, RDH11, RPL7A, LDHB, KRT8, CCND3,
RPS15, IL18, RPS27A, TGFBR2, HMGCR, JUP, HSPA2, STK4, FGA, MAPK1IP1L, RPL27, GSTP1, RNPEP, WASF2, RPS16, PMM2, DUSP1, ETV4, FKBP4, CDC37, UBE2V1, SIK2, ADD1, PGAM1, PPME1,
GLG1, ARID5B, LIN7C, PPP2R1B, MAVS, RPS19, TNFRSF21, PDHB, ATG13, NOTCH3, RRM2, TFPI, LIPA, BSG, GULP1, MT-CO2, GNS, FAM20B, PTEN, RB1CC1, ZBTB38, CLU
